# 5182598

Organism: Homo sapiens
Source: DSigDB
Evidence: expression signature from Connectivity Map microarrays

Down in MCF7 cells (18):
- ARID5B (AT-rich interaction domain 5B)
- ARMCX1 (armadillo repeat containing X-linked 1)
- BAMBI (BMP and activin membrane bound inhibitor)
- CITED2 (Cbp/p300 interacting transactivator with ED-rich tail 2)
- HES1 (hes family bHLH transcription factor 1)
- HOXA5 (homeobox A5)
- HOXC6 (homeobox C6)
- INAVA (innate immunity activator)
- MECOM (MDS1 and EVI1 complex locus)
- NEDD9 (neural precursor cell expressed, developmentally down-regulated 9)
- OVOL2 (ovo like zinc finger 2)
- P2RY2 (purinergic receptor P2Y2)
- PEX11A (peroxisomal biogenesis factor 11 alpha)
- PKIA (cAMP-dependent protein kinase inhibitor alpha)
- PRR15L (proline rich 15 like)
- SLC2A10 (solute carrier family 2 member 10)
- TACC1 (transforming acidic coiled-coil containing protein 1)
- VAV3 (vav guanine nucleotide exchange factor 3)

Up in MCF7 cells (43):
- DUSP5 (dual specificity phosphatase 5)
- LRP8 (LDL receptor related protein 8)
- UGT1A1 (UDP glucuronosyltransferase family 1 member A1)
- UGT1A3 (UDP glucuronosyltransferase family 1 member A3)
- AKR1C3 (aldo-keto reductase family 1 member C3)
- SQSTM1 (sequestosome 1)
- MIR22 (microRNA 22)
- UGT1A8 (UDP glucuronosyltransferase family 1 member A8)
- UGT1A4 (UDP glucuronosyltransferase family 1 member A4)
- ABHD4 (abhydrolase domain containing 4, N-acyl phospholipase B)
- FOSL1 (FOS like 1, AP-1 transcription factor subunit)
- HSPA1B (heat shock protein family A (Hsp70) member 1B)
- SLC7A11 (solute carrier family 7 member 11)
- DDIT3 (DNA damage inducible transcript 3)
- CYP1A1 (cytochrome P450 family 1 subfamily A member 1)
- UGT1A7 (UDP glucuronosyltransferase family 1 member A7)
- TRIB3 (tribbles pseudokinase 3)
- UGT1A6 (UDP glucuronosyltransferase family 1 member A6)
- CHAC1 (ChaC glutathione specific gamma-glutamylcyclotransferase 1)
- RIT1 (Ras like without CAAX 1)
- MAFG (MAF bZIP transcription factor G)
- HSPA6 (heat shock protein family A (Hsp70) member 6)
- TRIM16 (tripartite motif containing 16)
- UNKL (unk like zinc finger)
- DDIT4 (DNA damage inducible transcript 4)
- AKR1C2 (aldo-keto reductase family 1 member C2)
- UGT1A9 (UDP glucuronosyltransferase family 1 member A9)
- HSPA1A (heat shock protein family A (Hsp70) member 1A)
- AKR1C1 (aldo-keto reductase family 1 member C1)
- UGT1A5 (UDP glucuronosyltransferase family 1 member A5)
- OSGIN1 (oxidative stress induced growth inhibitor 1)
- ATF3 (activating transcription factor 3)
- GDF15 (growth differentiation factor 15)
- RGCC (regulator of cell cycle)
- CYP4F11 (cytochrome P450 family 4 subfamily F member 11)
- DNAJB4 (DnaJ heat shock protein family (Hsp40) member B4)
- TSKU (tsukushi, small leucine rich proteoglycan)
- HMOX1 (heme oxygenase 1)
- GCLM (glutamate-cysteine ligase modifier subunit)
- UGT1A10 (UDP glucuronosyltransferase family 1 member A10)
- GCLC (glutamate-cysteine ligase catalytic subunit)
- TXNRD1 (thioredoxin reductase 1)
- MIR22HG (MIR22 host gene)
